Organism: Homo sapiens
Source: CM4AI KOLF21J CRISPRi Gene Perturbation Atlas, Harmonizome

Up-regulated genes (255):
RHEX THRSP LDHC NOTCH2NLA DKK1 DEFB105A HRG E2F2 ANKRD52 RIBC1 UNC45B TMPRSS12 FOLR1 RABGAP1 BTG3 KCNMB1 SNRNP48 CD8A SHANK3 PEAK3 PCDHAC2 AANAT GPR50 ALDH2 ACP7
ELMO1 PRDX6 NDC80 HIC1 PLA2G12B MAGEB17 WFDC13 SAMD5 SLC25A31 ZNF831 KHDC1L PASD1 HMX2 TBC1D26 SLC6A2 SAT2 ADAD2 HAVCR1 MSANTD1 ADGRG1 TTBK1 ADAMTS13 PRH2 CCDC83 MUC19
AKT1 KCNU1 CACUL1 PANO1 PCDHGA11 CNOT9 TRIP4 ITIH2 ADAM29 MEOX1 MS4A4E MYOM3 LCN1 PPP1R3C SOWAHB AQP8 C17orf107 TMEM272 OR5A1 PDZRN4 MUC6 SLAIN1 CCDC185 SLC17A3 EIF4EBP2
TMEM86A HBG1 KPNA6 TRIM7 BST1 TEX12 CCER2 EFCAB3 CASQ1 ZNF230 CPLX1 ABCC9 LGALS2 EMP1 DIRAS2 TCEA3 GYPE HERC5 CNGB3 ABCA6 PITX3 CHADL PGBDF ANXA13 COMP
GABARAPL1 CYP26C1 MAP3K5 VRTN ARHGAP20 DUOX2 HNF1A LAMA3 CRTAM GBP6 NAA11 CD1C FRK SPHKAP PCGF2 PNMA8B SCCPDH GPRC5D SLC30A4 NEUROD2 BPNT1 ERVFRD-1 SIGLEC15 CATSPERE YAP1
LCNL1 TIMD4 SLC10A7 TOPAZ1 TEX9 ROPN1B CNTN5 CIMIP7 MT3 MRPS6 FAM186A CD3G ZCRB1 ARL5C MOBP CBLIF CD276 DLL4 SVIP MUC5B ZMYND15 TMEM95 GDNF CCDC9B C1QTNF1
ZC3H3 BAG4 PLVAP TDRD9 GUCY1A1 ASAH2 CHRFAM7A FRAT1 MYO7B PTGDS SLC27A3 EBLN1 PDIA2 PAX8 S100B LCN12 TNFRSF6B GNAT1 OR52A5 DBH EGLN2 KATNB1 PRORP TREX2 APOBEC3G
RAB40AL GFI1B DOK7 LEKR1 CACNA1I PRM2 APOBEC3H ME1 SELPLG CSNK2A2IP GTF2A1L MED23 DDC MAP3K15 ZC3H12D CIART KHDC3L NKX3-1 SLC35F2 CYC1 CIDEA OR9Q1 GPT PODN RSPO3
PROX2 ARIH2 PER1 BCL2A1 PRICKLE4 C10orf90 C1orf105 RAB44 CYSLTR1 C4BPA DLX4 CD5 UBQLNL CARD9 CDKN2C SMPD3 SCN4A CFAP157 APP MPO SUCLA2 SLC28A1 DDX43 COX6C SLC2A2
ARL14EPL DNASE1L3 GFY RGS17 OR2A25 MYO16 NAPEPLD CRB1 LRRC46 SERPINA11 FIBIN PCDHGA12 APBB1IP HORMAD1 BRCC3 CHRNB3 CFB HS3ST3B1 SEPTIN14 ZNF366 VWA3A SETSIP ARMCX5-GPRASP2 CX3CL1 SELL
NRIP2 LGI1 FCGR2A ENPP5 CAMP

Silenced gene: SIRT7
